Organism: Homo sapiens
Source: Harmonizome dataset Tahoe Therapeutics Tahoe 100M Perturbation Atlas
Set type: drug perturbation
Association: gene-drug perturbation associations by differential expression of gene following drug perturbation
Measurement: gene expression by RNA-seq

Increased expression (100):
ERO1A, GAPDH, SOD2, EGFR, SLTM, GULP1, FTH1, NDRG1, ITGA2, MCTP1, CEMIP, NAMPT, STC1, FAM13A, CDCP1, CYP24A1, PABPC1, NR3C1, CES1, SPAG9, P4HA1, PCBP2, FNIP1, ANKRD12, PHLDA1,
EIF1, ARRDC3, RPS2, UBC, CAPZA2, EEF2, NGLY1, HECTD1, GOLGB1, SNX9, LOC112694756, TXNRD1, CD163L1, BNIP3L, FHIP1A, YBX3, RICTOR, RPS3, SMG1, KTN1, TPD52, CANX, RPL7, HSP90B1, RBPJ,
TNIP1, NEDD4L, HIVEP2, LYST, HBP1, CSTB, RUNX1, HOOK2, PAPOLA, RPLP0, ETS1, NPM1, LAMB3, HSPA8, ZNF292, LDAF1, UVRAG, RPL3, RNF19A, TMF1, SLC5A3, CYLD, ADAR, ANO6, RACK1,
RPS6, DSPP, CUL4A, AGO2, EIF4A2, AKAP9, JMJD1C, KMT2E, RPL17-C18orf32, SQSTM1, NCKAP1, B2M, CHMP1B, RESF1, LGALS8, HNRNPDL, EIF4G2, EEF1A1, ABTB2, SPIRE1, NFKBIA, VPS13C, ELL2, MLF1, HSP90AB1

Decreased expression (100):
- ASPH (aspartate beta-hydroxylase)
- PTPRM (protein tyrosine phosphatase receptor type M)
- TMSB10 (thymosin beta 10)
- THSD4 (thrombospondin type 1 domain containing 4)
- PDE4D (phosphodiesterase 4D)
- VCL (vinculin)
- INTS6 (integrator complex subunit 6)
- PDLIM5 (PDZ and LIM domain 5)
- EFNA5 (ephrin A5)
- NABP1 (nucleic acid binding protein 1)
- SCEL (sciellin)
- ACTG1 (actin gamma 1)
- SHANK2 (SH3 and multiple ankyrin repeat domains 2)
- LRP1B (LDL receptor related protein 1B)
- MAML3 (mastermind like transcriptional coactivator 3)
- AGAP1 (ArfGAP with GTPase domain, ankyrin repeat and PH domain 1)
- GRAMD1B (GRAM domain containing 1B)
- PITPNC1 (phosphatidylinositol transfer protein cytoplasmic 1)
- HSPA5 (heat shock protein family A (Hsp70) member 5)
- ANXA2 (annexin A2)
- CAV1 (caveolin 1)
- RIMS2 (regulating synaptic membrane exocytosis 2)
- PM20D1 (peptidase M20 domain containing 1)
- OSMR (oncostatin M receptor)
- SLC7A11 (solute carrier family 7 member 11)
- AHNAK (AHNAK nucleoprotein)
- PRKCA (protein kinase C alpha)
- NPAS2 (neuronal PAS domain protein 2)
- MYL12A (myosin light chain 12A)
- AKR1C1 (aldo-keto reductase family 1 member C1)
- CCND1 (cyclin D1)
- NHS (NHS actin remodeling regulator)
- SEMA4B (semaphorin 4B)
- EGR1 (early growth response 1)
- HNRNPA2B1 (heterogeneous nuclear ribonucleoprotein A2/B1)
- PHLDB2 (pleckstrin homology like domain family B member 2)
- ITGB1 (integrin subunit beta 1)
- PTMA (prothymosin alpha)
- KRT8 (keratin 8)
- NR4A1 (nuclear receptor subfamily 4 group A member 1)
- CUX1 (cut like homeobox 1)
- LPP (LIM domain containing preferred translocation partner in lipoma)
- FLNB (filamin B)
- ZSWIM6 (zinc finger SWIM-type containing 6)
- ANKRD11 (ankyrin repeat domain 11)
- LAMA4 (laminin subunit alpha 4)
- GSK3B (glycogen synthase kinase 3 beta)
- TNS3 (tensin 3)
- BRIP1 (BRCA1 interacting DNA helicase 1)
- FBXO11 (F-box protein 11)
- CMIP (c-Maf inducing protein)
- TAS2R14 (taste 2 receptor member 14)
- LMO7 (LIM domain 7)
- CTNND1 (catenin delta 1)
- SLC38A2 (solute carrier family 38 member 2)
- NAALADL2 (N-acetylated alpha-linked acidic dipeptidase like 2)
- TBC1D8 (TBC1 domain family member 8)
- AREG (amphiregulin)
- IGFBP5 (insulin like growth factor binding protein 5)
- LGALS12 (galectin 12)
- CEACAM6 (CEA cell adhesion molecule 6)
- EIF4G3 (eukaryotic translation initiation factor 4 gamma 3)
- RABGAP1L (RAB GTPase activating protein 1 like)
- CTBP2 (C-terminal binding protein 2)
- CST3 (cystatin C)
- IGF1R (insulin like growth factor 1 receptor)
- EXT1 (exostosin glycosyltransferase 1)
- CCSER1 (coiled-coil serine rich protein 1)
- ATP1B3 (ATPase Na+/K+ transporting subunit beta 3)
- SRGAP1 (SLIT-ROBO Rho GTPase activating protein 1)
- RIN2 (Ras and Rab interactor 2)
- ABCC3 (ATP binding cassette subfamily C member 3)
- TMTC2 (transmembrane O-mannosyltransferase targeting cadherins 2)
- CATSPERB (catsper channel auxiliary subunit beta)
- CSGALNACT1 (chondroitin sulfate N-acetylgalactosaminyltransferase 1)
- TRIO (trio Rho guanine nucleotide exchange factor)
- HSP90AA1 (heat shock protein 90 alpha family class A member 1)
- CALM1 (calmodulin 1)
- RPL35A (ribosomal protein L35a)
- PCED1B (PC-esterase domain containing 1B)
- AP1S3 (adaptor related protein complex 1 subunit sigma 3)
- DIP2B (DIP2 acetate--CoA ligase B (putative))
- IGFBP3 (insulin like growth factor binding protein 3)
- UGDH (UDP-glucose 6-dehydrogenase)
- ARHGAP32 (Rho GTPase activating protein 32)
- BCAR3 (BCAR3 adaptor protein, NSP family member)
- PATJ (PATJ crumbs cell polarity complex component)
- FUS (FUS DNA/RNA binding protein)
- KRT7 (keratin 7)
- CAPZB (capping actin protein of muscle Z-line subunit beta)
- S100A10 (S100 calcium binding protein A10)
- RCOR1 (REST corepressor 1)
- SCD (stearoyl-CoA desaturase)
- GNB1 (G protein subunit beta 1)
- HNRNPH1 (heterogeneous nuclear ribonucleoprotein H1)
- TEAD1 (TEA domain transcription factor 1)
- EHBP1 (EH domain binding protein 1)
- ROBO1 (roundabout guidance receptor 1)
- WSB1 (WD repeat and SOCS box containing 1)
- ZNF609 (zinc finger protein 609)

Gene set: AZD-8055_NCI-H1573
AZD-8055 perturbation in NCI-H1573 cell line (Tahoe Therapeutics)
